Gene set: 24hr chloramphenicol
Species: Rattus norvegicus
Database: Enrichr library TG GATES 2020
Set type: genes differentially expressed in rat or human cells and tissues after a compound
Resource: https://toxico.nibiohn.go.jp/english/

Genes (400):
Aatf, Abca8a, Abcc3, Abcc6, Abcg5, Acaa2, Acaca, Acad10, Acly, Aco2, Acot1, Acot12, Acot2, Acot3, Acot4, Acot7, Acot9, Acsf2, Acsl5, Acsm2, Adam22, Ahsa1, Aig1, Akr1b15, Akr1c1,
Akr1c3, Akr7a3, AKR7A5, Alcam, Aldh1a1, Aldh1a7, Aldh1b1, Aldh1l2, Angptl4, Ano7, Aox1, Apex1, Arhgap11a, Arhgef26, Aspm, Atp2b2, Aurka, Aurkb, Avpr1a, Awat1, Banf1, Bbs2, Bcl6b, Bhlhe40, Birc5,
Bmf, Bop1, Bpnt1, Brix1, Bub1, C1qbp, C2h4orf46, Ca14, Ca5a, Ca8, Cacybp, Cadm1, Caprin1, Ccdc77, Ccdc86, Ccna2, Ccnb1, Ccnb2, Ccnd1, Ccnf, Ccnl2, Cct2, Cct3, Cct4, Cct5,
Cct6a, Cct7, Cct8, Cd82, Cdc20, Cdca3, Cdca5l1, Cdca8, Cdkn3, Cebpz, Cenpf, Cenpk, Cenpv, Chic1, Chordc1, Cks2, Cldn10, Clock, Colq, Cmss1, Coq10a, Cpt1a, Cpt2, Crat, Creb3l3,
Crot, Cryl1, Csad, Csrp1, Ctps1, Cxcl10, Cyb5r3, Cyfip2, Cyp2d4, Cyp2t1, Cyp3a23-3a1, Cyp4a1, Cyp4a3, Cyp7a1, Ddhd1, Ddx18, Ddx39a, Decr1, Decr2, Depdc1, Dglucy, Dhrs4, Dnajb1, Dnph1, Dph5,
Dscc1, Dut, Dynlt3, E2f1, Ecd, Ech1, Eci1, Eci2, Ect2, Edem1, Efna1, Ehhadh, Eif2b3, Eif2s3, Enc1, Enpp2, Enpp5, Ephx1, Ero1b, Evc, Extl1, Fabp5, Fads2, Fasn, Fastkd2,
Fgfr3, Fggy, Foxm1, Gadl1, Gar1, Gas5, Gas6, Gck, Gclc, Gclm, Gde1, Gemin4, Ghitm, Gins1, GM4961, Gsr, Gss, Gsta3, Gstm3, Gstm7, Gtf2h1, Gtf3a, H6pd, Hacl1, Hadhb,
Hamp, Hes6, Hibch, Hikeshi, Hirip3, Hmgn2, Hmmr, Hnrnpa1, Hsdl2, Hsp90ab1, Hspb8, Hspe1, Hsph1, Htatip2, Hyal3, Hycc2, Igfals, Impdh2, Inhba, Inmt, Insig1, Insig2, Ipo4, Iqgap3, Irs2,
Irs3, Itih1, Kif11, Kif20a, Kif20b, Kif22, Kif23, Kifc1, Knstrn, Kxd1, Lactb2, Cdk1, Ldhd, Lgsn, Lipc, LOC100912031, LOC100912167, LOC102555400, LOC501038, Lonp2, Lrp3, Lsm2, Man2b1, Mcm3, Mcm6,
Mcrip2, Mdfic, Mettl2a, Mex3b, Mfhas1, Mgat4b, Mgll, Mid1ip1, Mix23, Mki67, Mknk2, Mlxipl, Mmd2, Mnd1, Mrpl49, Mrps18b, Msh2, Mtmr7, Myc, Nap1l1, Nbn, Nceh1, Ndc1, Ndufaf4, Nifk,
Nim1k, Nnt, Noc2l, Nolc1, Nop2, Nqo1, Nr0b2, Nrbp2, Nsun2, Nt5e, Nuf2, Nupr1, Nusap1, Oaf, Ociad2, Odc1, Otub2, Otud6b, Oxnad1, P2ry2, Pabpc4, Pabpn1, Pak1ip1, Palmd, Paqr7,
Pbk, Pclaf, Pcna, Pdlim1, Pex11a, Pfdn2, Pgpep1, Pklr, Plaat3, Plin5, Plk1, Pnpla3, Polg, Polg2, Polr3g, Ppcdc, Ppcs, Ppia, Ppp1r14a, Ppp1r3b, Prc1, Prodh1, Psat1, Psma1, Psmd1,
Psmd14, Pter, Ptgr1, Ptpa, Ptprd, Ptprf, Pts, Pygl, R3hdm2, Rab30, Racgap1, Rars2, Rasd1, Rbl1, Rbm39, Rbm5, Rbpms, Reep6, Rfc4, Rhbdf1, Rhpn2, Rin2, RPS4L, Rrm1, Rt1-ec2,
Sat2, Scrn1, Sdf2l1, Sectm1b, Selenoi, Serpina7, Setd5, Shcbp1, Ska1, Slc22a17, Slc22a5, Slc25a20, Slc25a23, Slc2a2, Slc37a4, Slc3a2, Slc43a1, Slco1a4, Slco1a6, Smc2, Smim1, Snrpa1, Spc25, Srxn1, St6galnac3,
Stip1, Stk24, Stk4, Tacc3, Tcf19, Tcp1, Tefm, Thg1l, Thrsp, Timm21, Timm8a1, Timm9, Tk1, Tkfc, Tmem120a, Tmem14c, Tnfrsf9, Tnfsf13, Top2a, Trim59, Trmt10b, Tsc22d1, Tspyl4, Tsr1, Tstd3,
Ttk, Tubb5, Txnrd1, Tyms, Ube2c, Ube2e1, Ugdh, Ugt2b1, Uhrf1, Usp10, Vnn1, Vrk1, Wdr3, Wipi1, Wnk1, Xpnpep2, Xpo1, Yars2, Zcchc7, Zfand2a, Zfp207, Zfp367, Zpr1, Zwilch, Zwint
